Gene set: BRD-K68174511_torin-2_MDAMB231_24_h_1.11_um
Species: Homo sapiens
Database: Harmonizome dataset LINCS L1000 CMAP Signatures of Differentially Expressed Genes for Small Molecules
Set type: small molecule perturbation
Association: gene-small molecule associations by differential expression of gene following small molecule perturbation
Measurement: gene expression by L1000 assay

Increased expression (94):
CTSA, MAGEA3, GAA, MXRA5, IDS, TMEM135, AKR1C3, TPCN1, SWAP70, MXI1, VAT1, GATD3, SPINT1, GPR137B, NUPR1, MAGEA6, RAP1GAP, SULT1A1, DOK5, LETMD1, CDKN1C, DNAJB2, ABCC3, PLAAT3, SPG11,
TRPS1, HBP1, EPCAM, MAF, TPD52, CDH1, RALGDS, SQSTM1, ITGBL1, IL1R1, HMG20B, COLEC12, IFI30, LIMCH1, ADAM17, SPINT2, DHRS3, H2AC6, IGF2BP3, EFEMP1, RHOQ, PNRC1, ANXA4, TCF4, TMC6,
SLPI, HPGD, PLPP2, C1RL, TFPI, TSPAN31, CCNG2, SLC16A6, ALOX5, NEU1, DKK3, QPCT, TPP1, EIF1, AHNAK2, CBLB, BHLHE41, MMP1, YPEL5, OSBPL1A, TM4SF1, SCNN1A, WDR45, CD55, NMRK1,
F11R, VAMP8, ICAM1, ITPR3, SULT1C2, DDR1, TSC22D3, SLC35E2B, ETV1, SLC2A3, ATF4, SLC7A7, DEPP1, KYNU, NPC1, 1060P11.3, ABCG1, SELENOP, TNS3

Decreased expression (100):
- ACAT2 (acetyl-CoA acetyltransferase 2)
- ACTN1 (actinin alpha 1)
- ASF1B (anti-silencing function 1B histone chaperone)
- ATAD2 (ATPase family AAA domain containing 2)
- AURKA (aurora kinase A)
- BARD1 (BRCA1 associated RING domain 1)
- CALM1 (calmodulin 1)
- CAV1 (caveolin 1)
- CCNA2 (cyclin A2)
- CCNE2 (cyclin E2)
- CCT2 (chaperonin containing TCP1 subunit 2)
- CDC20 (cell division cycle 20)
- CDC25A (cell division cycle 25A)
- CDC45 (cell division cycle 45)
- CDC7 (cell division cycle 7)
- CDCA4 (cell division cycle associated 4)
- CDK1 (cyclin dependent kinase 1)
- CENPE (centromere protein E)
- CENPU (centromere protein U)
- CPE (carboxypeptidase E)
- CTPS1 (CTP synthase 1)
- DNAJC9 (DnaJ heat shock protein family (Hsp40) member C9)
- DNMT1 (DNA methyltransferase 1)
- DTL (denticleless E3 ubiquitin protein ligase adapter)
- EIF4E (eukaryotic translation initiation factor 4E)
- ELAVL1 (ELAV like RNA binding protein 1)
- ENC1 (ectodermal-neural cortex 1)
- EZH2 (enhancer of zeste 2 polycomb repressive complex 2 subunit)
- F3 (coagulation factor III, tissue factor)
- FABP5 (fatty acid binding protein 5)
- FANCI (FA complementation group I)
- FEN1 (flap structure-specific endonuclease 1)
- FOSL1 (FOS like 1, AP-1 transcription factor subunit)
- GINS1 (GINS complex subunit 1)
- GINS2 (GINS complex subunit 2)
- H2AX (H2A.X variant histone)
- H2AZ1 (H2A.Z variant histone 1)
- HAT1 (histone acetyltransferase 1)
- HMGB2 (high mobility group box 2)
- HNRNPM (heterogeneous nuclear ribonucleoprotein M)
- HOXA5 (homeobox A5)
- LIG1 (DNA ligase 1)
- LMNB1 (lamin B1)
- LMNB2 (lamin B2)
- LSM5 (LSM5 homolog, U6 small nuclear RNA and mRNA degradation associated)
- LTF (lactotransferrin)
- MAD2L1 (mitotic arrest deficient 2 like 1)
- MCM10 (minichromosome maintenance 10 replication initiation factor)
- MCM2 (minichromosome maintenance complex component 2)
- MCM3 (minichromosome maintenance complex component 3)
- MCM4 (minichromosome maintenance complex component 4)
- MCM5 (minichromosome maintenance complex component 5)
- MCM6 (minichromosome maintenance complex component 6)
- MCM7 (minichromosome maintenance complex component 7)
- MYBL1 (MYB proto-oncogene like 1)
- MYCBP (MYC binding protein)
- NASP (nuclear autoantigenic sperm protein)
- NAV3 (neuron navigator 3)
- NCAM1 (neural cell adhesion molecule 1)
- NCAPG2 (non-SMC condensin II complex subunit G2)
- NETO2 (neuropilin and tolloid like 2)
- NR2F2 (nuclear receptor subfamily 2 group F member 2)
- PARP2 (poly(ADP-ribose) polymerase 2)
- PCLAF (PCNA clamp associated factor)
- PCNA (proliferating cell nuclear antigen)
- PGAM1 (phosphoglycerate mutase 1)
- PLOD2 (procollagen-lysine,2-oxoglutarate 5-dioxygenase 2)
- POLE2 (DNA polymerase epsilon 2, accessory subunit)
- PRC1 (protein regulator of cytokinesis 1)
- PRIM1 (DNA primase subunit 1)
- PRPS1 (phosphoribosyl pyrophosphate synthetase 1)
- RACGAP1 (Rac GTPase activating protein 1)
- RANBP1 (RAN binding protein 1)
- RBP1 (retinol binding protein 1)
- RCAN2 (regulator of calcineurin 2)
- RFC3 (replication factor C subunit 3)
- RFC4 (replication factor C subunit 4)
- RFC5 (replication factor C subunit 5)
- RGS4 (regulator of G protein signaling 4)
- RRM1 (ribonucleotide reductase catalytic subunit M1)
- RRM2 (ribonucleotide reductase regulatory subunit M2)
- SHCBP1 (SHC binding and spindle associated 1)
- SLC16A3 (solute carrier family 16 member 3)
- SMTN (smoothelin)
- SNAP25 (synaptosome associated protein 25)
- SPRR1A (small proline rich protein 1A)
- SPRR3 (small proline rich protein 3)
- SRGN (serglycin)
- STMN1 (stathmin 1)
- SUB1 (SUB1 regulator of transcription)
- TK1 (thymidine kinase 1)
- TMPO (thymopoietin)
- TOP2A (DNA topoisomerase II alpha)
- TRIP13 (thyroid hormone receptor interactor 13)
- TYMS (thymidylate synthetase)
- UBE2C (ubiquitin conjugating enzyme E2 C)
- UBR7 (ubiquitin protein ligase E3 component n-recognin 7)
- VRK1 (VRK serine/threonine kinase 1)
- VSNL1 (visinin like 1)
- ZWINT (ZW10 interacting kinetochore protein)
